# Fl dux regulators epigenetic candidate, PMC6035737 (Table1)

Organism: Homo sapiens
Source: Enrichr library Table Mining of CRISPR Studies
Set type: hits from tables of published CRISPR screens

Genes (34):
- ASH1L (ASH1 like histone lysine methyltransferase)
- BAP1 (BRCA1 associated deubiquitinase 1)
- BAZ1A (bromodomain adjacent to zinc finger domain 1A)
- BAZ1B (bromodomain adjacent to zinc finger domain 1B)
- BAZ2A (bromodomain adjacent to zinc finger domain 2A)
- BPTF (bromodomain PHD finger transcription factor)
- BRD2 (bromodomain containing 2)
- BRD3 (bromodomain containing 3)
- BRD4 (bromodomain containing 4)
- BRDT (bromodomain testis associated)
- BRPF1 (bromodomain and PHD finger containing 1)
- BRPF3 (bromodomain and PHD finger containing 3)
- CARM1 (coactivator associated arginine methyltransferase 1)
- KDM4A (lysine demethylase 4A)
- KDM4B (lysine demethylase 4B)
- KDM4C (lysine demethylase 4C)
- KDM4D (lysine demethylase 4D)
- KDM6A (lysine demethylase 6A)
- KDM6B (lysine demethylase 6B)
- KMT2A (lysine methyltransferase 2A)
- KMT2C (lysine methyltransferase 2C)
- KMT2E (lysine methyltransferase 2E (inactive))
- MYSM1 (Myb like, SWIRM and MPN domains 1)
- NEK6 (NIMA related kinase 6)
- PHF2 (PHD finger protein 2)
- PRMT1 (protein arginine methyltransferase 1)
- SETD1A (SET domain containing 1A, histone lysine methyltransferase)
- SETD1B (SET domain containing 1B, histone lysine methyltransferase)
- SF3B1 (splicing factor 3b subunit 1)
- SMYD3 (SET and MYND domain containing 3)
- UFL1 (UFM1 specific ligase 1)
- USP16 (ubiquitin specific peptidase 16)
- USP3 (ubiquitin specific peptidase 3)
- USP7 (ubiquitin specific peptidase 7)

Study: PMC6035737
